# BRD-K76211160_4-Fluoro-N-pyridin-3-yl-benzamide_HT29_24.0_h_10.0_um

Organism: Homo sapiens
Source: Harmonizome dataset LINCS L1000 CMAP Signatures of Differentially Expressed Genes for Small Molecules
Set type: small molecule perturbation
Association: gene-small molecule associations by differential expression of gene following small molecule perturbation
Measurement: gene expression by L1000 assay

Increased expression (11):
- 1060P11.3
- CXCL2 (C-X-C motif chemokine ligand 2)
- EIF5A (eukaryotic translation initiation factor 5A)
- KRT19 (keratin 19)
- LIMCH1 (LIM and calponin homology domains 1)
- MX1 (MX dynamin like GTPase 1)
- NMU (neuromedin U)
- PAPSS2 (3'-phosphoadenosine 5'-phosphosulfate synthase 2)
- RNASE6 (ribonuclease A family member 6)
- TUBA1A (tubulin alpha 1a)
- VCAM1 (vascular cell adhesion molecule 1)

Decreased expression (15):
CD24 CD55 CDKN1C CEACAM1 ESR1 FGFR4 FOSB ITGA6 MICALL1 PSAT1 RFC2 SERPINE1 SERPINE2 SLC2A5 TPM4
